Dihydroartemisinin_A-427
Homo sapiens, Harmonizome dataset Tahoe Therapeutics Tahoe 100M Perturbation Atlas

Dihydroartemisinin perturbation in A-427 cell line (Tahoe Therapeutics)

Set type: drug perturbation
Association: gene-drug perturbation associations by differential expression of gene following drug perturbation
Measurement: gene expression by RNA-seq

Increased expression (100):
- RPL3 (ribosomal protein L3)
- EEF2 (eukaryotic translation elongation factor 2)
- PCBP2 (poly(rC) binding protein 2)
- LDHA (lactate dehydrogenase A)
- MMP12 (matrix metallopeptidase 12)
- ERC1 (ELKS/RAB6-interacting/CAST family member 1)
- HSPA9 (heat shock protein family A (Hsp70) member 9)
- FXR1 (FMR1 autosomal homolog 1)
- HSP90AB1 (heat shock protein 90 alpha family class B member 1)
- ERRFI1 (ERBB receptor feedback inhibitor 1)
- SLC7A11 (solute carrier family 7 member 11)
- DST (dystonin)
- EHBP1 (EH domain binding protein 1)
- CPNE1 (copine 1)
- HNRNPA1 (heterogeneous nuclear ribonucleoprotein A1)
- ERBIN (erbb2 interacting protein)
- H1-0 (H1.0 linker histone)
- DDIT3 (DNA damage inducible transcript 3)
- MAP1B (microtubule associated protein 1B)
- SRGAP1 (SLIT-ROBO Rho GTPase activating protein 1)
- AARS1 (alanyl-tRNA synthetase 1)
- UAP1 (UDP-N-acetylglucosamine pyrophosphorylase 1)
- CRIM1 (cysteine rich transmembrane BMP regulator 1)
- HDGF (heparin binding growth factor)
- SMURF2 (SMAD specific E3 ubiquitin protein ligase 2)
- SEMA3C (semaphorin 3C)
- EIF4G1 (eukaryotic translation initiation factor 4 gamma 1)
- CANX (calnexin)
- TPM3 (tropomyosin 3)
- AKAP12 (A-kinase anchoring protein 12)
- PABPC1 (poly(A) binding protein cytoplasmic 1)
- SET (SET nuclear proto-oncogene)
- CSNK1A1 (casein kinase 1 alpha 1)
- HNRNPU (heterogeneous nuclear ribonucleoprotein U)
- BIRC6 (baculoviral IAP repeat containing 6)
- RPL18A (ribosomal protein L18a)
- MYL12A (myosin light chain 12A)
- GARS1 (glycyl-tRNA synthetase 1)
- BRD2 (bromodomain containing 2)
- RPL13A (ribosomal protein L13a)
- MCL1 (MCL1 apoptosis regulator, BCL2 family member)
- SRRM2 (serine/arginine repetitive matrix 2)
- HIVEP2 (HIVEP zinc finger 2)
- FBXO11 (F-box protein 11)
- RASAL2 (RAS protein activator like 2)
- MARCHF4 (membrane associated ring-CH-type finger 4)
- P4HA1 (prolyl 4-hydroxylase subunit alpha 1)
- HDLBP (high density lipoprotein binding protein)
- CAMK2D (calcium/calmodulin dependent protein kinase II delta)
- MARS1 (methionyl-tRNA synthetase 1)
- ANKRD17 (ankyrin repeat domain 17)
- NPM1 (nucleophosmin 1)
- RAB10 (RAB10, member RAS oncogene family)
- DNAJC5 (DnaJ heat shock protein family (Hsp40) member C5)
- RPS4X (ribosomal protein S4 X-linked)
- CARD16 (caspase recruitment domain family member 16)
- RAB7A (RAB7A, member RAS oncogene family)
- DIP2B (DIP2 acetate--CoA ligase B (putative))
- EIF4G3 (eukaryotic translation initiation factor 4 gamma 3)
- SLC38A2 (solute carrier family 38 member 2)
- EEF1G (eukaryotic translation elongation factor 1 gamma)
- PPP1R15A (protein phosphatase 1 regulatory subunit 15A)
- DSCAM (DS cell adhesion molecule)
- SETD5 (SET domain containing 5)
- HMGA2 (high mobility group AT-hook 2)
- JMJD1C (jumonji domain containing 1C)
- CMIP (c-Maf inducing protein)
- TCP1 (t-complex 1)
- SLC2A3 (solute carrier family 2 member 3)
- CTNNA1 (catenin alpha 1)
- AFF4 (ALF transcription elongation factor 4)
- ATF6 (activating transcription factor 6)
- ZSWIM6 (zinc finger SWIM-type containing 6)
- HERC4 (HECT and RLD domain containing E3 ubiquitin protein ligase 4)
- DPYD (dihydropyrimidine dehydrogenase)
- EPRS1 (glutamyl-prolyl-tRNA synthetase 1)
- MTHFD2 (methylenetetrahydrofolate dehydrogenase (NADP+ dependent) 2, methenyltetrahydrofolate cyclohydrolase)
- MACF1 (microtubule actin crosslinking factor 1)
- TNFRSF10B (TNF receptor superfamily member 10b)
- TSC22D2 (TSC22 domain family member 2)
- CLDN1 (claudin 1)
- ZFAND3 (zinc finger AN1-type containing 3)
- XPOT (exportin for tRNA)
- ADAR (adenosine deaminase RNA specific)
- RIMKLB (ribosomal modification protein rimK like family member B)
- SPTBN1 (spectrin beta, non-erythrocytic 1)
- VPS8 (VPS8 subunit of CORVET complex)
- APP (amyloid beta precursor protein)
- EIF3A (eukaryotic translation initiation factor 3 subunit A)
- LPP (LIM domain containing preferred translocation partner in lipoma)
- APLP2 (amyloid beta precursor like protein 2)
- GOLT1A (golgi transport 1A)
- NCAPD2 (non-SMC condensin I complex subunit D2)
- CALR (calreticulin)
- NABP1 (nucleic acid binding protein 1)
- TTC3 (tetratricopeptide repeat domain 3)
- CARS1 (cysteinyl-tRNA synthetase 1)
- SESN2 (sestrin 2)
- TBL1X (transducin beta like 1 X-linked)
- ZCCHC7 (zinc finger CCHC-type containing 7)

Decreased expression (100):
- GAPDH (glyceraldehyde-3-phosphate dehydrogenase)
- TMSB10 (thymosin beta 10)
- VIM (vimentin)
- NLGN1 (neuroligin 1)
- HSP90AA1 (heat shock protein 90 alpha family class A member 1)
- ROBO2 (roundabout guidance receptor 2)
- PDE4D (phosphodiesterase 4D)
- TPT1 (tumor protein, translationally-controlled 1)
- MGAT4C (MGAT4 family member C)
- SCD (stearoyl-CoA desaturase)
- TMEM41B (transmembrane protein 41B)
- ACTG1 (actin gamma 1)
- RPL35A (ribosomal protein L35a)
- AREG (amphiregulin)
- RPS24 (ribosomal protein S24)
- SMC4 (structural maintenance of chromosomes 4)
- RPLP1 (ribosomal protein lateral stalk subunit P1)
- RPL34 (ribosomal protein L34)
- RPS6 (ribosomal protein S6)
- RPLP2 (ribosomal protein lateral stalk subunit P2)
- HMGA1 (high mobility group AT-hook 1)
- CUBN (cubilin)
- CXADR (CXADR cell adhesion molecule)
- ITGB1 (integrin subunit beta 1)
- WWOX (WW domain containing oxidoreductase)
- PCDH7 (protocadherin 7)
- FTL (ferritin light chain)
- CALM2 (calmodulin 2)
- RPS21 (ribosomal protein S21)
- RPLP0 (ribosomal protein lateral stalk subunit P0)
- RPL38 (ribosomal protein L38)
- TUBA1B (tubulin alpha 1b)
- RPS27A (ribosomal protein S27a)
- DCBLD2 (discoidin, CUB and LCCL domain containing 2)
- MIS18BP1 (MIS18 binding protein 1)
- RRM2 (ribonucleotide reductase regulatory subunit M2)
- RPS8 (ribosomal protein S8)
- DKK1 (dickkopf Wnt signaling pathway inhibitor 1)
- RPL26 (ribosomal protein L26)
- RPS2 (ribosomal protein S2)
- LRRTM4 (leucine rich repeat transmembrane neuronal 4)
- ADGRG6 (adhesion G protein-coupled receptor G6)
- IMMP2L (inner mitochondrial membrane peptidase subunit 2)
- RPL9 (ribosomal protein L9)
- PTMA (prothymosin alpha)
- MTAP (methylthioadenosine phosphorylase)
- IFIH1 (interferon induced with helicase C domain 1)
- CNRIP1 (cannabinoid receptor interacting protein 1)
- ZNF217 (zinc finger protein 217)
- RPS19 (ribosomal protein S19)
- EDARADD (EDAR associated via death domain)
- TMEM123 (transmembrane protein 123)
- KIAA1328 (KIAA1328)
- EPHA6 (EPH receptor A6)
- RTN4 (reticulon 4)
- RACK1 (receptor for activated C kinase 1)
- RPS15 (ribosomal protein S15)
- HMGB1 (high mobility group box 1)
- KIF18B (kinesin family member 18B)
- TWSG1 (twisted gastrulation BMP signaling modulator 1)
- TENM3 (teneurin transmembrane protein 3)
- RPS29 (ribosomal protein S29)
- ARL6IP1 (ARL6 interacting reticulophagy regulator 1)
- PDE4B (phosphodiesterase 4B)
- RPL23 (ribosomal protein L23)
- RPL32 (ribosomal protein L32)
- ATP5F1E (ATP synthase F1 subunit epsilon)
- NHSL1 (NHS like 1)
- TPI1 (triosephosphate isomerase 1)
- DLGAP1 (DLG associated protein 1)
- DIAPH3 (diaphanous related formin 3)
- PTPRZ1 (protein tyrosine phosphatase receptor type Z1)
- IL6ST (interleukin 6 cytokine family signal transducer)
- PFN1 (profilin 1)
- YWHAB (tyrosine 3-monooxygenase/tryptophan 5-monooxygenase activation protein beta)
- RPL12 (ribosomal protein L12)
- RPS16 (ribosomal protein S16)
- VDAC1 (voltage dependent anion channel 1)
- RPS23 (ribosomal protein S23)
- FGF20 (fibroblast growth factor 20)
- CSE1L (chromosome segregation 1 like)
- TUBB6 (tubulin beta 6 class V)
- MARCHF6 (membrane associated ring-CH-type finger 6)
- DHX9 (DExH-box helicase 9)
- NUCKS1 (nuclear casein kinase and cyclin dependent kinase substrate 1)
- TNPO1 (transportin 1)
- TFPI (tissue factor pathway inhibitor)
- TAS2R14 (taste 2 receptor member 14)
- RPL36A (ribosomal protein L36a)
- PCDH9 (protocadherin 9)
- PRELID2 (PRELI domain containing 2)
- CCDC88A (coiled-coil and HOOK domain protein 88A)
- TUBB4B (tubulin beta 4B class IVb)
- CCND1 (cyclin D1)
- RPL31 (ribosomal protein L31)
- VCL (vinculin)
- G2E3 (G2/M-phase specific E3 ubiquitin protein ligase)
- GASK1B (golgi associated kinase 1B)
- WDPCP (WD repeat containing planar cell polarity effector)
- GCG (glucagon)
